Organism: Homo sapiens
Source: Enrichr library LINCS L1000 Chem Pert
Set type: genes differentially expressed after treatment with a drug or compound
Resource: https://clue.io/

Up-regulated or higher (29):
AZGP1 JCHAIN SULT1A1 ST6GAL1 COBL CXADR SOX4 KCNMA1 GDI1 CD44 PLK1 CRABP2 DNAJB2 CHMP4A CD14 FZD2 SECISBP2L ZNF277 SLC1A1 SRGN TFPI SPARC SLC11A2 FZD7 GPRC5B
C1QB FYN TUBA1A IRS2

Down-regulated or lower (26):
- CDK4 (cyclin dependent kinase 4)
- COL15A1 (collagen type XV alpha 1 chain)
- CSE1L (chromosome segregation 1 like)
- CXCL14 (C-X-C motif chemokine ligand 14)
- EI24 (EI24 autophagy associated transmembrane protein)
- FABP5 (fatty acid binding protein 5)
- G0S2 (G0/G1 switch 2)
- GEM (GTP binding protein overexpressed in skeletal muscle)
- GSTM3 (glutathione S-transferase mu 3)
- IFI44 (interferon induced protein 44)
- IL13RA2 (interleukin 13 receptor subunit alpha 2)
- MCM3 (minichromosome maintenance complex component 3)
- MCM4 (minichromosome maintenance complex component 4)
- MCM6 (minichromosome maintenance complex component 6)
- MFAP4 (microfibril associated protein 4)
- NPY (neuropeptide Y)
- PCNA (proliferating cell nuclear antigen)
- PNP (purine nucleoside phosphorylase)
- POLE2 (DNA polymerase epsilon 2, accessory subunit)
- PPIC (peptidylprolyl isomerase C)
- PPP1R3C (protein phosphatase 1 regulatory subunit 3C)
- PRKDC (protein kinase, DNA-activated, catalytic subunit)
- PRSS3 (serine protease 3)
- SPRR1A (small proline rich protein 1A)
- STMN2 (stathmin 2)
- TFAP2B (transcription factor AP-2 beta)

Set: LJP005 MDAMB231 24H-buparlisib-10
